Organism: Homo sapiens
Source: Harmonizome dataset Carcinogenome Chemical Perturbation Carcinogenicity Signatures
Set type: small molecule perturbation
Association: gene-small molecule perturbation associations by differential expression of gene following small molecule perturbation
Measurement: gene expression by L1000 assay

Increased expression (18):
- CANT1 (calcium activated nucleotidase 1)
- ITFG1 (integrin alpha FG-GAP repeat containing 1)
- AGL (amylo-alpha-1,6-glucosidase and 4-alpha-glucanotransferase)
- HBB (hemoglobin subunit beta)
- TSPAN6 (tetraspanin 6)
- FOS (Fos proto-oncogene, AP-1 transcription factor subunit)
- SMIM40 (small integral membrane protein 40)
- FCHO1 (FCH and mu domain containing endocytic adaptor 1)
- CDK7 (cyclin dependent kinase 7)
- AGR2 (anterior gradient 2, protein disulphide isomerase family member)
- EXTL2 (exostosin like glycosyltransferase 2)
- PIK3C3 (phosphatidylinositol 3-kinase catalytic subunit type 3)
- COMP (cartilage oligomeric matrix protein)
- TERT (telomerase reverse transcriptase)
- BIRC2 (baculoviral IAP repeat containing 2)
- SLC35A3 (solute carrier family 35 member A3)
- SNX7 (sorting nexin 7)
- SSX2IP (SSX family member 2 interacting protein)

Decreased expression (30):
UFM1, NUP85, GRN, HMG20B, KRT14, TUBA4A, PCNA, ANXA2, PIH1D1, MRPS7, SUMO4, LRPAP1, MRPL58, FSTL3, GRWD1, NAT9, GRB2, KCTD2, TMEM94, CASKIN2, NT5C, NAA16, RPL38, JPT1, CDR2L,
ACTG1, RPL8, HSPA1A, TATDN2, SAP30BP

Set: CRCGN017_MCF10A.TP53.M_24H:O15
quinoline 11.24 um perturbation at 24 h in MCF10A.TP53.M (Carcinogenome)
